Organism: Homo sapiens
Source: Harmonizome dataset Carcinogenome Chemical Perturbation Carcinogenicity Signatures
Set type: small molecule perturbation
Association: gene-small molecule perturbation associations by differential expression of gene following small molecule perturbation
Measurement: gene expression by L1000 assay

Increased expression (23):
- CSK (C-terminal Src kinase)
- E2F2 (E2F transcription factor 2)
- GPATCH8 (G-patch domain containing 8)
- RAB21 (RAB21, member RAS oncogene family)
- NUDT9 (nudix hydrolase 9)
- MNAT1 (MNAT1 component of CDK activating kinase)
- STAP2 (signal transducing adaptor family member 2)
- P4HTM (prolyl 4-hydroxylase, transmembrane)
- PRR15L (proline rich 15 like)
- ADRB2 (adrenoceptor beta 2)
- INPP4B (inositol polyphosphate-4-phosphatase type II B)
- CIAO3 (cytosolic iron-sulfur assembly component 3)
- NOTCH1 (notch receptor 1)
- MYLK (myosin light chain kinase)
- BACE2 (beta-secretase 2)
- CXCR4 (C-X-C motif chemokine receptor 4)
- LOC122526780 (uncharacterized LOC122526780)
- UBQLN2 (ubiquilin 2)
- CHN1 (chimerin 1)
- CHMP6 (charged multivesicular body protein 6)
- MMP1 (matrix metallopeptidase 1)
- CCL2 (C-C motif chemokine ligand 2)
- IKZF1 (IKAROS family zinc finger 1)

Decreased expression (16):
- YTHDF1 (YTH N6-methyladenosine RNA binding protein F1)
- MAP7 (microtubule associated protein 7)
- TMEM109 (transmembrane protein 109)
- ITFG1 (integrin alpha FG-GAP repeat containing 1)
- EGF (epidermal growth factor)
- THAP11 (THAP domain containing 11)
- CCNB2 (cyclin B2)
- ST6GALNAC2 (ST6 N-acetylgalactosaminide alpha-2,6-sialyltransferase 2)
- LDHD (lactate dehydrogenase D)
- ZMIZ1 (zinc finger MIZ-type containing 1)
- IARS2 (isoleucyl-tRNA synthetase 2, mitochondrial)
- PECR (peroxisomal trans-2-enoyl-CoA reductase)
- ADI1 (acireductone dioxygenase 1)
- FGFR4 (fibroblast growth factor receptor 4)
- GNA11 (G protein subunit alpha 11)
- TLCD3A (TLC domain containing 3A)

Gene list: CRCGN012_HEPG2_24H:N22
curcumin 2.58 um perturbation at 24 h in HEPG2 (Carcinogenome)
